# Cdk4 Heterozygotic knockout (Cdk4 +/-) mouse GSE614 sample 1291

Organism: Mus musculus
Source: Enrichr library Gene Perturbations from GEO
Set type: genes differentially expressed after knockdown, knockout, mutation or overexpression of the named gene
Resource: http://www.ncbi.nlm.nih.gov/geo/

Up-regulated or higher (310):
Rps2, Id3, Etnk1, Emp1, Mthfd2, Fkbp1a, GM19286, Tsc22d1, Txnip, Sinhcaf, Ect2, Hoxa1, Eif4a2, Klhl9, Esd, Errfi1, Amotl2, Krt18, Zfp281, Rps15a, Zbed3, Klf6, Tnpo3, Tra2b, Nrep,
Ccn2, Tpp1, Rps3, Noct, Tpm4, Rps27rt, Rab5a, Klf10, Rpl3, Rnf4, Prc1, Klf5, Amot, Gadd45a, Ubl5, Actn1, Sf3b3, Hdac1, Trappc1, Sun2, Krt8, Csf1, Cpt1a, Gnas, S100a11,
Cnn3, Ahcyl1, Tmsb4x, Mcl1, Slc3a2, Rnf181, 2610042L04Rik, Sptan1, Sgk1, Unc50, Psmc2, Tmx2, Mapk6, Txn1, F3, Trim59, Dsp, Nckap1, Anxa1, Timcc, B2m, Acta2, Qki, Ndfip1, F11r,
Elavl1, Rpl41, Jund, Senp3, Rbbp4, Ap3d1, Ammecr1l, Hmgn1, Rock2, Cldn4, Tpm1, Hmga2, Arl6ip1, Pcnp, Vasp, Arl14ep, Clk1, Btf3, Anxa6, Wdr77, Wnk1, Cd63, Plin2, Rac1, Copa,
Tnpo2, Flnb, Fam107b, Actg1, Npm1, Dlg1, Anxa3, Schip1, Cog6, Slc2a3, Kdm6a, Tgif1, Adam19, G3bp2, Ndufs2, Sptbn1, Gabarap, S100a10, Myl12a, Perp, Eif1b, Rab18, Mcrip1, Pum2, Litaf,
Psma6, Igf2, Brox, Tmem165, Cript, Plk2, Gm20362, Dusp6, Rbms1, Rhob, Psmc6, Hspd1, Spsb1, Peg3, Basp1, Rps18-ps6, Pip4p2, U2af2, Col4a2, Hnrnph1, Cnot1, Hspa9, Myef2, Rnf10, Nup54,
Rpl27a, Rtn4, Nudt4, Slc25a36, Qars1, Aplp2, Lats2, Tor1aip2, Rassf1, Sod1, Ddb1, Nanog, S100a6, Skic8, Smc4, Dppa5a, Gadd45g, Cstb, Uhmk1, Pim1, Sox11, Glo1, Anxa2, Ubc, Csrp1,
Marcks, Tab2, Trib3, Eed, Brk1, Rars1, Rpl10, Lgals1, Rbbp7, Gm14326, Nucks1, Tsr1, Klf9, Sumo1, Snhg1, Necap1, Morf4l1, Smc2, Sat1, Dstn, Gnpda1, Csde1, Cdc42, Arf4, Eif1,
H2ac6, Hsp90ab1, Sall4, Ccna2, Pawr, Thumpd3, Yipf4, Adipor2, Atp5mk, Rpl5, Actr3, Pabpc1, Fyttd1, Ociad1, Prnp, Tagln2, Cltc, Bcat1, Atf4, Thbs1, Serpinh1, Msn, Tpt1, Abracl, Ahnak,
Ppp1r15b, Vmp1, Psma5, Kdm3a, Hmgb1, Laptm4a, H3f3b, Hif1a, Glmp, Csnk1a1, Bhlhe40, Impact, Gtf2a1, Tuba1b, Slc1a4, Wdr1, Plp2, Ctnnd1, Hk1, Timeless, Lpp, Eef1a1, Cited2, Itgb1, Abcg2,
Serinc3, Myadm, Kat7, Atl2, Id2, Rps11, Spp1, Rps27a, Arglu1, Rsl24d1, Sparc, Cbx5, Rps24, Ptges3, Anp32b, Klf4, Rragc, Calm2, Phldb2, Ss18, Anln, Ctsd, Zfp960, Gpc4, Akirin2,
Scd2, Tceal9, Slc38a4, Rps28, Ptp4a1, Gja1, Prss23, GM20253, GM20341, Fermt2, Ccdc6, Cd24a, Prkar1a, Gm15772, Ctsl, Tuba1a, App, Nono, Ywhaz, Rab9, Tuba1c, Tomm7, Ppp2r1a, Rps3a1, Bpnt2,
Cbfb, Rsrp1, Herpud1, Ppia, Dusp1, Rpl22l1, Vcl, Tagln, Wls, Dnajc8

Down-regulated or lower (290):
2410002F23Rik, 5730408K05Rik, Aamp, Abcf1, Actl6a, Actn4, Actr2, Acvr2b, Adrm1, Ahcy, Aimp2, Ak2, Aldoa, Alyref, Anapc5, Ankrd10, Apoe, Arf1, Arf5, Arhgdia, Arpc4, Atox1, Atp5if1, Atp6v0b, Atp6v0c,
Bax, Bex1, Bola2, Bsg, Bzw2, Calm1, Ccne1, Cct4, Cct7, Cdc34, Cdc37, Cdk2ap1, Cdk4, Cdk8, Cfl1, Chchd10, Chd4, Ckb, Clns1a, Clpp, Clptm1, Cnn2, Commd4, Cops4, Cox5b,
Csnk1g2, Csrp2, Ctbp1, Dctn3, Dctpp1, Ddah2, Ddx54, Dohh, Dscaml1, Dynll1, Edf1, Eef2, Egln2, Ehmt2, Eif3b, Eif3c, Eif3d, Eif3g, Eif3k, Eif3l, Eif4a3, Eif6, Elob, Emc8, Eno1b,
Epb41l4aos, Epop, Erv4, Exosc5, Fasn, Fbl, Fen1, Fkbp4, Fkbp8, Fscn1, Fth1, Ftl1-ps2, Galk1, Gart, Gclm, Gm11353, Gng5, Gpn3, Gps1, Gpx4, Gtf2h4, H2az1, H3f3a, Hint1, Hmgcs1,
Hnrnpdl, Hprt1, Hspa1b, Hspa5, Hspa8, Hspe1, Hsph1, Igf2bp1, Imp3, Igfbp3, Impdh2, Ina, Isyna1, Bri3, Jpt1, Kansl2, Ldha, Ldlr, Lefty1, Lgals3, Lsm2, Lsm4, Lsm7, Ltb, Lypla2,
Maea, Mat2a, Mbd3, Mdm2, Mrpl12, Mrpl18, Mrpl28, Mrpl34, Mrpl4, Mrpl52, Mrps10, Mrps34, Mt1, Mt2, Ncbp2as2, Ndufa11, Ndufb2, Ndufb5, Ndufb6, Ndufb8, Ndufv1, Nhp2, Nop16, Nop2, Nop53,
Npm3, Nsun2, Nt5dc2, Nucleolin, Pabpc4, Park7, Pcbp1, Pcna, Pdap1, Pdcd5, Pfkl, Pgam1, Pgk1, Phb1, Phb2, Phlda2, Phlda3, Pim3, Pkm, Pmm1, Pno1, Pnp, Polr2e, Polr2f, Polr2l,
Ppan, Ppm1g, Ppp1cc, Ppp1r14b, Ppp2r5a, Ppp4c, Ppp6r3, Prdx6b, Prmt1, Psma7, Psmb3, Psmb5, Psmb6, Psmd4, Psme3, Ptma, Ptov1, Ptprf, Puf60, Pycr2, Rabac1, Rack1, Raly, Ran, Ranbp1,
Rbm38, Rbm8a, Rcc2, Rnf145, Rnps1, Rpl13, Rpl13a, Rpl18, Rpl27a-ps4, Rpl28, Rpl36, Rpl6, Rpl8, Rplp1, Rps10, Rps16-ps2, Rps19, Rps4l, Rps5, Rpsa-ps10, Rrp9, Ruvbl2, Samm50, Sec61a1, Sec61b,
Selenoh, Sfn, Sfr1, Sgta, Siva1, Slc25a4, Slc2a1, Smdt1, Smn1, Snrnp40, Snrpb, Snrpc, Snrpd2, Spns1, Srm, Srrt, Srsf2, Srsf5, Srsf9, Stip1, Tars1, Tex19.1, Thop1, Thrap3, Timm23,
Tkt, Tmem160, Tmem259, Tmem97, Tmsb10, Tomm40, Tpi1, Traf4, Trim25, Trir, Tuba3b, Tubb3, Tubb5, Twf2, Txnl4a, Txnrd1, U2af1, Uba2, Ubap2, Ubb, Ube2l3, Ube2s, Ube2v1, Ubxn1, Uchl1,
Uck2, Uhrf1, Upp1, Uqcr11, Uqcrc1, Uqcrq, Usp10, Utf1, Utp4, Vars1, Wdr43, Wdr74, Ybx3, Ythdf1, Znhit1

Study: GSE614
